Organism: Rattus norvegicus
Source: Enrichr library DrugMatrix
Set type: genes differentially expressed in rat or human cells and tissues after a compound
Resource: https://ntp.niehs.nih.gov/drugmatrix/

Up-regulated or higher (317):
Acaa1b Acaa2 Acadl Acads Acadvl Agxt2 Ak3 Akr1a1 Akr1b1 Alad Alb Alcam Amacr Anxa1 Anxa5 Ap2m1 Apoc1 Apoe Arf5 Aspa Atp13a1 Atp5mc1 Atp5mc2 Atp5mf Atp6ap2
Atp6v0b Atp6v1h Banf1 Bend5 Bri3 Bsg Btg2 C18h18orf32 C5h1orf210 Capg Cbx6 Ces1c Chkb Clcnka Clk4 Clpp Cmbl Cnppd1 Col18a1 Col4a5 Comt Copb2 Cope Cops4 Cops9
Cox5a Cox7a2l Cox7b Crat Creg1 Cryab Crym Csad Csrp1 Ctdsp1 Ctsh Cuta Cyb5a Cyp2e1 Dao Dcxr Defb1 Dhrs1 Dis3l Dnajc15 Dpp7 Dus1l Dusp2 Echdc1 Eci3
Eif3g Eif4a1 Eif4g2 Erp29 Espn Exosc4 Ezh1 Fabp1 Fahd2a Fbl Fbp1 Fgf9 Fn3k Folr1 Fos Ftcd Furin Fxyd2 G0s2 G6pc1 Gadd45a Gal Gchfr Ggh Gldc
Gnb1 Gnmt Gpha2 Gpx3 Grpel1 Gsta2 Gstm1 Gstt1 Gstt3 Gtpbp2 H1f0 Haao Hacl1 Hadhb HIST1H4B Hoga1 Hp Hpn Hspa5 Hspa8 Htra1 Iah1 Ibsp Id1 Id3
Idh3g Igfbp5 Immt Inmt Isoc2b Isyna1 Itm2c Jade1 Jtb Jun Kcna2 Kdelr1 Kgd4 Khk Kifc1 Klc4 Pnp Kmt2b Krt7 Lamp1 Lamtor1 Ldha Ldhal1 Ldhd Macrod1
Maf1 Map4k3 Mbd3 Mcee Mcrip2 Micos10 Mpst Mrpl15 Mrpl28 Mrpl9 Mrps23 Mrps24 Mrps7 Mtarc2 Mtmr11 Naxe Ndrg1 Ndufs7 Nedd8 Nek7 Nherf1 Nipsnap1 Nit1 Nit2 Nlgn2
Nop53 Nr1h3 Nubp1 Nudt16l1 Numa1 Nupr1 Odc1 Osgin1 Ostf1 Pah Pbld1 Pccb Pcmtd2 Pdzd11 Pdzk1ip1 Pfdn1 Pfdn5 Pgap6 Pgk1 Pitpnm1 Pklr Ppfia4 Ppp1cc Ppp1r1a Ppp3r1
Prdx1 Prdx2 Prodh2 Prss8 Psma4 Psmb3 Psmb7 Psmc2 Psmc4 Psmd12 Psmd13 Psme1 Psme2 PTHR1 Pts Rab11a Rab3ip Rack1 Rap1gap Rdh5 Retsat Rexo2 RGD1561181 RGD1565157 Rhcg
Rpl10 Rpl10a Rpl12 Rpl23 Rpl32 Rpl39 Rps10 Rps15 Rps17 Rps19 Rps3a Rpsa Rrp7a RT1-Da Rtl8a S100a1 S100a4 Sae1 Samm50 Sar1b Sat2 Sccpdh Scnm1 Sctr Sdhb
Selenbp1 Selenop Sephs1 Serpina3c Sertad1 Sft2d1 Slc16a1 Slc22a1 Slc22a12 Slc22a18 Slc25a25 Slc25a3 Slc27a2 Slc2a5 Slc31a2 Slc37a4 Slc3a2 Slc48a1 Slc6a18 Slc6a8 Slpi Smad5 Snapin Srsf5 Ssna1
Stard10 Sult1e1 Taldo1 Tarbp2 Tatdn2 Tff3 Thap3 Thnsl2 Timm13 Tln1 Tmem14c Tmem205 Tmem223 Tmem256 Tmem51 Tmlhe Tmpo Tnfsf12 Tns1 Tprg1l Tpt1 Trappc2l Trappc6a Trim35 Tsc22d1
Tst Tuba1b Txndc12 Txndc15 Txnip Tyrobp Ubqln4 Upb1 Use1 Uso1 Vkorc1 Vps25 Wdr12 Wfdc2 Xylb Ypel3 Zfp219

Down-regulated or lower (283):
Aadat Abhd17c Abhd8 Abi1 Acadm Acss2 Acta2 Adhfe1 Adi1 Agtrap Ak4 Aldh6a1 Ankrd13c Anpep Apcs Arf4 Arl15 Arl8b Asic3 Atp1b1 Atp2b1 Atp5f1a Atp5f1c Atp5mc3 Atp6v1a
Atp6v1c1 Atrnl1 Baat Bag3 Bkgd Btbd1 Btf3 C10h5orf15 C1qbp Calb1 Calm3 Calml4 Canx Ccn2 Ccni Cd74 Cdc42 Cdc50a Cdh1 Cdk11bl1 Ceacam9 Chd1l Chmp5 Chordc1 Chpt1
Ciao2b Cib1 Cic Cisd1 Clta Cltc Cnn3 Coa5 Col6a3 Commd8 Cpt1a Crtap Cryz Cstb Ctsf Ctsl Cul3 Cxxc5 Cycs Ddc Ddx50 Decr1 Dio1 Dlg1 Dnaja2
Dnajc8 Dnajc9 Dstn Dusp7 Dync1i2 Ece1 Eef1b2 Ei24 Enpep Ephx2 Eps8 Ermp1 Esd Fndc3a Fth1 Galm Gatm Gbe1 Gclc Gclm Ghdc Gk Glod5 Glul Gpm6a
Grhpr Gsta3 Gucy1b2 Hadh Hao2 Hdip1 HIAT1 Hibadh Hmgb1 Hmgb2 Hmgn1 Hnrnpk Hsbp1 Hsd17b10 Hspe1 Inpp5b Irf2bpl Ivns1abp Kank1 Katnbl1 Kdelr2 Kiaa1191 Klf9 Kmt5a Krcc1
L3hypdh Lactb2 Lamp2 Lamtor2 Larp4b Ldhb Lhpp LOC120102456 LOC302085 LOC690109 Lrp2 Ltbp4 Lypla2 Lyplal1 Manba Marchf6 Mdh1 Mgp Mif Mrfap1 Mrpl10 Mrpl16 Mrpl41 Mrpl43 Mrps14
Mrps35 Mrps5 Msrb1 Mxd4 Ndufb11 Ndufb5 Ndufb8 Ndufs2 Nek9 Ninj1 Nme2 Nptn Nptxr Nrep Pabir1 Pacc1 Palm2akap2 Park7 Parp16 Pcbp1 Pck1 Pdia3 Pecr Perp Pex13
Pgcka1 Phb2 Plau Plekhb2 Plpbp Plpp6 Pnrc1 Pon2 Popdc2 Ppp1r1b Ppp2cb Prlr Psat1 Psma2 Psma5 Ptcd3 Ptdss1 Ptgr2 Ptpn11 Pxmp2 Pxmp4 Pyroxd2 Rab21 Rab5if Ran
Ranbp9 Rbbp7 Rbp1 Rfk Rida Rita1 Rnasek Rnf10 Rnf130 Rnf5 Rps11 Rps6 Rps8 Rraga S100a16 Sdcbp Sdhd Secisbp2l Selenoh Serpini2 Sfr1 Shmt2 Skic8 Slc30a9 Slc40a1
Slc4a4 Smim8 Smtnl2 Snrpb Snw1 Sod1 Son Sorbs1 Sostdc1 Srrm2 Srsf11 Ssr2 Stard7 Stmn1 Sult1c2a Dst Sumo3 Sypl1 Tacr1 Tagln Tardbp Tceal8 Tceal9 Thada Timm10
Tln2 Tm9sf2 Tmem183a Tmem252 Tmod3 Tpm4 Trnt1 Tsen34 Txn1 Uba2 Uba3 Ube2b Ube2z Ubl3 Ubxn6 UGT1A6 Uhrf2 Umod Uqcrh Usp8 Vamp2 Vamp4 Vdac2 Vdac3 Vegfa
Vps51 Washc3 Wdr1 Wdr11 Ybx3 Zc3h15-ps3 Zfand6 Zfp644

Set: Probenecid-600 mg/kg in Corn Oil-Rat-Kidney-0.25d
